Organism: Homo sapiens
Source: Enrichr library LINCS L1000 Chem Pert
Set type: genes differentially expressed after treatment with a drug or compound
Resource: https://clue.io/

Up-regulated or higher (53):
ADH5, ADRA1A, ALG12, AMACR, ANXA2P1, AOX1, APEH, APOBEC3A, APOBEC3B, APOE, ASB4, ATRAID, BAZ2A, CALM1, CES2, CHM, CTSB, CTSL, CYP1A2, DMWD, DNAH3, DTNA, EPS8, FUBP1, GCAT,
GNL3L, HAVCR1, HYAL4, IL16, ITGB3, KDM4B, MACF1, MBNL1, MTCL1, NPBWR2, NR2F6, PKLR, PLEKHH3, PMP22, PMPCA, PNLIPRP2, PTPN21, RARB, REEP4, SCYL3, SOX11, ST3GAL6, TIMM9, TNFRSF11B, WNT7A,
WSB2, ZXDB, ZXDC

Down-regulated or lower (38):
HMOX1 DDX27 IER3IP1 CYLC1 FPGS DPY19L2P2 ITGB4 BDH2 CDK16 BTF3P11 IDH2 BRCA2 B9D2 CD81 TMEM267 ASGR2 SSTR3 CHRNA5 ATAD2 RFPL2 ANXA11 CLN3 GAR1 COMT TADA3
NTRK2 TERF2IP HLA-DQB1 ADCY2 TCFL5 ARHGAP35 KNOP1 ANKRD40CL CDKN2D PLXNA1 AP1S1 SYTL2 USP22

Set: CPC015 A375 6H-prednicarbate-10.0
